# Betamethasone dipropionate_SW 1088

Organism: Homo sapiens
Source: Harmonizome dataset Tahoe Therapeutics Tahoe 100M Perturbation Atlas
Set type: drug perturbation
Association: gene-drug perturbation associations by differential expression of gene following drug perturbation
Measurement: gene expression by RNA-seq

Betamethasone dipropionate perturbation in SW 1088 cell line (Tahoe Therapeutics)

Increased expression (100):
SERPINE1 FN1 MT2A HIPK2 MT1X LAMB1 SSBP2 TOP1 ITGA5 MT1E ZMYND8 HMGB2 CDK6 HIP1 IGF2 APP HNRNPU WDFY2 HNRNPC ATP1A4 RBPJ WAC ESYT2 BIRC3 TANC2
WWOX MSN SRRM1 CTNNB1 NCOA3 FKBP5 CREBBP ZFP36L1 FAM168B MRTFA MDM2 SYNE2 RPS3 EEF2 NAPG NEBL HIVEP2 PPP2R5C FOXO1 HSP90AB1 NCKAP1 SRSF4 HYCC2 EGLN1 WDR43
NPM1 NPEPPS DDIT4 SVIL PTK2 RPLP1 PTP4A2 GPATCH8 TIPARP ZNF148 PTMA SRGN MAP2K1 TSC22D3 DSCAM MYO1E RPL17-C18orf32 MED13 CHD1 AKAP13 IRS2 JAK1 CCN4 ABLIM3 TJP1
PKM EP300 RPS4X DNER G3BP1 TRIM33 PCMT1 CAMSAP2 SMC3 STAG2 EPS8 POTEF EMC10 PARD3 TPM3 DSTN CEP95 PIAS1 CHD9 SPTBN1 FXR1 CD46 KDM1A KLF9 TAF15

Decreased expression (100):
GAPDH, HSPA5, COL6A3, IGFBP3, TGFBI, KCNMA1, CD44, TRIO, ATP13A3, TIMP3, NDRG1, RABGEF1, NRXN3, TENT5A, CALD1, PRELID2, AKAP9, HOOK2, COL1A2, LOXL2, SEMA5A, HYCC1, STC1, DPYD, CDH13,
CXCL8, SLC2A1, VIM, WSB1, ERO1A, SPARC, CADM1, F3, VCL, COL5A1, ASPH, HLA-B, SDC4, CALU, GLIS3, LOX, P4HA2, CANX, ELL2, P4HA1, PSD3, EGFR, AVL9, SFXN1, COL6A2,
IL6, LMAN1, GNAI3, IQGAP1, ERRFI1, UBE2H, CALR, FNDC3B, COPB1, PDIA5, MAP4, COL6A1, MYO10, GLS2, AHNAK, SND1, PHLDA1, PLOD2, TAX1BP1, SLC8A1, SMAD3, SPDYA, RUNX1, ZNF292, ITGA3,
HLA-C, MEF2A, RNF216, FNIP1, ANKHD1, NAMPT, KANSL1, DLG1, EXOC6B, UBC, HDLBP, KDM5B, EXT1, LRRFIP1, NF1, SEC24D, AP3B1, MYO9B, EIF1, SEPTIN2, MBD5, PRKCA, PTPN14, MARCHF6, KMT2C
